Organism: Homo sapiens
Source: Enrichr library LINCS L1000 Chem Pert Consensus Sigs
Set type: genes differentially expressed after treatment with a drug or compound
Resource: https://maayanlab.cloud/sigcom-lincs/#/Download

Up-regulated or higher (247):
ADA2, AGL, AGPAT5, AHSG, AK1, ALOX5, ANXA4, APMAP, APOBEC3B, APOD, ARG2, ASPN, ATP1B3, ATP2A3, ATP6V0E2, B4GALT6, BIK, BPGM, BSG, C1QA, C1QB, C2CD5, C3, CCL19, CCL20,
CCL5, CCN2, CCNJ, CD2, CD3D, CD52, CD74, CD8A, CD9, CDH1, CDK6, CDKN1B, CEACAM6, CENPN, CEP83, CHD7, CHMP4A, CKB, CLU, CMAS, CNN1, COMP, COQ2, CORO1A, CPB1,
CPNE1, CRISP3, CSGALNACT1, CST7, CTSZ, CXCL9, CYCS, CYFIP2, CYP1B1, CYTL1, DACH1, DES, DLD, DLGAP4, DLK1, DNAAF5, DPM1, DUSP5, EIF1AY, ELF3, ELN, EPCAM, ERG, FBLN1, FBXO11,
FERMT1, FGFR4, FOXF1, FST, FZD10, GEM, GINS2, GMPR, GNPTAB, GPR153, GPRC5A, GPX2, GRWD1, GSS, GZMA, GZMB, GZMK, HCLS1, HLA-DPB1, HLA-DQA1, HLA-DQB2, HNRNPD, HSPA8, IDH2, IFT74,
IFT81, IGFBP1, IL27RA, IL7R, INAVA, INTS8, IQCB1, JADE3, JAG1, JCHAIN, JUP, KAZN, KCNN4, KDM1A, KDM5D, KRT13, KRT15, KRT18, KRT19, KRT7, KRT8, LCN2, LGALS3BP, LTB, LYZ,
MAMLD1, MCAM, MCOLN1, MET, MGP, MICALL2, MLF1, MMP12, MNS1, MSH2, MSMB, MTERF3, MUC4, MYB, NBL1, NDRG3, NFE2L3, NGRN, NKX3-1, NLRP2, NOP56, NOTCH1, NPTX2, NR4A1, NR4A2,
ODC1, OLFML2B, PCNA, PDLIM3, PERP, PFKL, PFN2, PHLDA1, PITX1, PLAAT1, PLAC8, PPP1R3C, PROM1, PRPF4, PSMF1, PTPRA, PTPRK, PTTG1IP, PVALB, PYGB, RAB20, RAD51C, RALY, RARRES2, RBM3,
RBPMS, RHOB, RIPK4, RPA3, RPS4Y1, RRBP1, RRP12, SCAND1, SCNN1A, SDC1, SERPINB1, SERPINF1, SFPQ, SFRP4, SH3TC1, SHB, SIK1, SINHCAF, SIRT3, SIX1, SLC14A1, SLC24A3, SLC38A1, SMC4, SNRPB,
SNRPB2, SOX11, SOX9, SPOCK2, SRC, SRGN, STAT4, STK26, STK38L, SUN1, SVIL, SYNM, TACC2, TACSTD2, TASP1, TBC1D16, TBC1D8, TCF20, TDG, TGM2, THBS4, THYN1, TM4SF1, TMEM158, TMPRSS3,
TMX4, TOB1, TOX3, TPD52, TPSAB1, TPSB2, TRIM29, TSC22D1, TTI1, UBE2E3, USP13, VAMP8, VCAM1, VWF, XCL1, YBX3, ZC3H13, ZCCHC14, ZFP69B, ZMYND8, ZNF248, ZNF423

Down-regulated or lower (243):
ABCA8 ACBD3 ADAM28 ADAMTS1 ADAMTS5 ADH1C ADM ADO AGPS AGT AGTR1 AHNAK AHNAK2 AK5 ALCAM ALDH6A1 ALG8 ANG ANOS1 ANXA1 ANXA10 ANXA5 AQP1 AQP4 ARAP2
ARG1 ARHGAP29 ARPP19 ASPA ATF4 ATP10D ATP6V1D ATXN1 BANK1 BBOX1 BCAS1 BDH2 BEX3 BNC2 C4BPA CA2 CANX CARHSP1 CASP2 CCN1 CD36 CD44 CDC42SE1 CDK2AP2 CDSN
CHL1 CHRNA3 CLC CLDND1 CLIC4 CLNS1A CLTB COG5 COLEC11 COLEC12 COPS2 CPM CRYAB CYB5A CYBRD1 DDIT3 DDIT4 DDT DDX60 DNAJA3 DNAJB9 DST DUSP7 ECI1 EDN3
EDNRB EIF2S3 EIF5 EIF5A EMX2 ENPP2 F12 F2RL1 F3 FBLN5 FGF1 FGF13 FKBP11 FMO1 FOLR1 FRY GAB2 GAS7 GATM GBE1 GDF15 GJA1 GLUL GNAI1 GPM6B
GPR37 GRAMD2B GRIA2 GSTA1 HAL HBB HERPUD1 HMGCS2 HMOX1 HNRNPL HOPX HSPA2 IFI27 IFI44L IFI6 IFIT1 IFIT3 IFITM1 IFNGR1 IGFBP5 ITPKB ITPRID2 KCNE4 KDELR3 KLK5
KLK7 KRT2 LAMP5 LARP6 LAT2 LDB2 LMO2 LOX LPAR1 LY6E MAF MAGT1 MARCKS MATN2 MBNL2 ME2 MFAP3L MGLL MICALL1 MINDY1 MKNK2 MME MMP1 MRPL48 MS4A1
MSMO1 MT1E MT1F MT1G MT1M MT1X MT3 NEFM NME3 NPIPB3 NRGN NRN1 NUPR1 OAS2 PAK1 PAQR6 PCK1 PDZD2 PEA15 PHC3 PICALM PIEZO2 PJA2 PLAT PLP1
PLSCR4 POLR2I PON3 PRPS1 PSAT1 PTPRZ1 PTX3 PXMP2 QDPR RBM34 RGL1 RGS4 RNASE2 RNF125 RRAS2 S100A14 SDF2L1 SECISBP2L SEL1L3 SELENOT SEMA5A SERPINB2 SERPINE2 SERPINH1 SFTPC
SGK1 SIDT2 SLC16A1 SLC17A5 SLC1A1 SLC27A2 SLC30A1 SLC33A1 SLC39A14 SLC4A4 SNAI2 SPRED2 SSR3 SST STAR STON1 STT3A SULT1C2 SWAP70 TAGLN2 TBC1D8B TCEAL9 TCTA TENT5A TFF3
TGFBR3 THBS2 TIMM9 TLE4 TMEM45A TOMM20 TPBG TRIM22 TRIP6 TSC22D3 TWIST1 TYRP1 UGT2B28 VDAC1 WNT5A ZFYVE21 ZNF586 ZNF652

Gene list: CGP-13501
